LJP006 MCF7 3H-linifanib-10
Homo sapiens, Enrichr library LINCS L1000 Chem Pert

Set type: genes differentially expressed after treatment with a drug or compound
Resource: https://clue.io/

Up-regulated or higher (91):
- EIF2S3 (eukaryotic translation initiation factor 2 subunit gamma)
- TNFAIP6 (TNF alpha induced protein 6)
- SERINC3 (serine incorporator 3)
- BCL2A1 (BCL2 related protein A1)
- CXCL8 (C-X-C motif chemokine ligand 8)
- PCSK6 (proprotein convertase subtilisin/kexin type 6)
- TIMP2 (TIMP metallopeptidase inhibitor 2)
- DDAH1 (dimethylarginine dimethylaminohydrolase 1)
- NFIL3 (nuclear factor, interleukin 3 regulated)
- ISG15 (ISG15 ubiquitin like modifier)
- PIR (pirin)
- SOX4 (SRY-box transcription factor 4)
- CD99 (CD99 molecule (Xg blood group))
- LAGE3 (L antigen family member 3)
- SORD (sorbitol dehydrogenase)
- FAM171A1 (family with sequence similarity 171 member A1)
- HAL (histidine ammonia-lyase)
- ID2 (inhibitor of DNA binding 2)
- NEFH (neurofilament heavy chain)
- ADH1C (alcohol dehydrogenase 1C (class I), gamma polypeptide)
- COL6A2 (collagen type VI alpha 2 chain)
- MOK (MOK protein kinase)
- CRIP1 (cysteine rich protein 1)
- EIF5A (eukaryotic translation initiation factor 5A)
- COCH (cochlin)
- PRR7 (proline rich 7, synaptic)
- EREG (epiregulin)
- MT1F (metallothionein 1F)
- ABCC4 (ATP binding cassette subfamily C member 4 (PEL blood group))
- UNC13B (unc-13 homolog B)
- IKZF1 (IKAROS family zinc finger 1)
- ARPP19 (cAMP regulated phosphoprotein 19)
- ITM2C (integral membrane protein 2C)
- MT1G (metallothionein 1G)
- PF4 (platelet factor 4)
- PRAME (PRAME nuclear receptor transcriptional regulator)
- PLA2G2A (phospholipase A2 group IIA)
- MAPK13 (mitogen-activated protein kinase 13)
- F12 (coagulation factor XII)
- MSN (moesin)
- PNPLA4 (patatin like domain 4, phospholipase and triacylglycerol lipase)
- SULT1A1 (sulfotransferase family 1A member 1)
- NLGN4X (neuroligin 4 X-linked)
- G0S2 (G0/G1 switch 2)
- CTTN (cortactin)
- VCAN (versican)
- FASTKD5 (FASTK mitochondrial RNA regulator 5)
- TMSB15A (thymosin beta 15A)
- FGFR3 (fibroblast growth factor receptor 3)
- SPRY4 (sprouty RTK signaling antagonist 4)
- STEAP1 (STEAP family member 1)
- HSD11B1 (hydroxysteroid 11-beta dehydrogenase 1)
- LAPTM4B (lysosomal protein transmembrane 4 beta)
- IGFBP2 (insulin like growth factor binding protein 2)
- FAS (Fas cell surface death receptor)
- PLAGL1 (PLAG1 like zinc finger 1)
- VEGFA (vascular endothelial growth factor A)
- MAGEA6 (MAGE family member A6)
- MCAM (melanoma cell adhesion molecule)
- MAGEA3 (MAGE family member A3)
- LANCL1 (LanC like glutathione S-transferase 1)
- GSN (gelsolin)
- CLEC11A (C-type lectin domain containing 11A)
- PGK1 (phosphoglycerate kinase 1)
- MAP4K4 (mitogen-activated protein kinase kinase kinase kinase 4)
- TBXA2R (thromboxane A2 receptor)
- PRSS21 (serine protease 21)
- AREG (amphiregulin)
- SLC4A4 (solute carrier family 4 member 4)
- CDKN1C (cyclin dependent kinase inhibitor 1C)
- SERPINE2 (serpin family E member 2)
- PLAUR (plasminogen activator, urokinase receptor)
- CPM (carboxypeptidase M)
- PRKD1 (protein kinase D1)
- PRKACB (protein kinase cAMP-activated catalytic subunit beta)
- MT1E (metallothionein 1E)
- HAPLN1 (hyaluronan and proteoglycan link protein 1)
- NMU (neuromedin U)
- ARG1 (arginase 1)
- UGP2 (UDP-glucose pyrophosphorylase 2)
- HIBCH (3-hydroxyisobutyryl-CoA hydrolase)
- PSPH (phosphoserine phosphatase)
- TIMP1 (TIMP metallopeptidase inhibitor 1)
- ADD3 (adducin 3)
- XK (X-linked Kx blood group antigen, Kell and VPS13A binding protein)
- COTL1 (coactosin like F-actin binding protein 1)
- MMP9 (matrix metallopeptidase 9)
- SAT1 (spermidine/spermine N1-acetyltransferase 1)
- NPTX2 (neuronal pentraxin 2)
- MT1M (metallothionein 1M)
- GMDS (GDP-mannose 4,6-dehydratase)

Down-regulated or lower (131):
- CCNF (cyclin F)
- SOS1 (SOS Ras/Rac guanine nucleotide exchange factor 1)
- NIPBL (NIPBL cohesin loading factor)
- ZMIZ1 (zinc finger MIZ-type containing 1)
- GATA3 (GATA binding protein 3)
- BAZ1A (bromodomain adjacent to zinc finger domain 1A)
- GSTM1 (glutathione S-transferase mu 1)
- AKR1C1 (aldo-keto reductase family 1 member C1)
- VAV3 (vav guanine nucleotide exchange factor 3)
- IGKV1-5 (immunoglobulin kappa variable 1-5)
- ZNF232 (zinc finger protein 232)
- PRR15L (proline rich 15 like)
- DKK1 (dickkopf Wnt signaling pathway inhibitor 1)
- CHERP (calcium homeostasis endoplasmic reticulum protein)
- PCF11 (PCF11 cleavage and polyadenylation factor subunit)
- DNAJB1 (DnaJ heat shock protein family (Hsp40) member B1)
- S100A8 (S100 calcium binding protein A8)
- MGP (matrix Gla protein)
- TASOR2 (transcription activation suppressor family member 2)
- ZNF91 (zinc finger protein 91)
- CASP8AP2 (caspase 8 associated protein 2)
- IGL (immunoglobulin lambda locus)
- SLC7A1 (solute carrier family 7 member 1)
- TSKU (tsukushi, small leucine rich proteoglycan)
- NUP62 (nucleoporin 62)
- PMP22 (peripheral myelin protein 22)
- JCHAIN (joining chain of multimeric IgA and IgM)
- WEE1 (WEE1 G2 checkpoint kinase)
- CHD7 (chromodomain helicase DNA binding protein 7)
- RNMT (RNA guanine-7 methyltransferase)
- TBK1 (TANK binding kinase 1)
- ATF7IP (activating transcription factor 7 interacting protein)
- MGLL (monoglyceride lipase)
- ZNF652 (zinc finger protein 652)
- REV3L (REV3 like, DNA directed polymerase zeta catalytic subunit)
- DENND1B (DENN domain containing 1B)
- ZC3H4 (zinc finger CCCH-type containing 4)
- ALKBH1 (alkB homolog 1, histone H2A dioxygenase)
- TSC22D2 (TSC22 domain family member 2)
- STC2 (stanniocalcin 2)
- GEM (GTP binding protein overexpressed in skeletal muscle)
- SLC5A3 (solute carrier family 5 member 3)
- RPP38 (ribonuclease P/MRP subunit p38)
- KDM5B (lysine demethylase 5B)
- OSR2 (odd-skipped related transciption factor 2)
- CHD9 (chromodomain helicase DNA binding protein 9)
- TRPS1 (transcriptional repressor GATA binding 1)
- ARID5B (AT-rich interaction domain 5B)
- SLC6A14 (solute carrier family 6 member 14)
- APPBP2 (amyloid beta precursor protein binding protein 2)
- RPRD2 (regulation of nuclear pre-mRNA domain containing 2)
- ATF1 (activating transcription factor 1)
- PIK3R3 (phosphoinositide-3-kinase regulatory subunit 3)
- RNF111 (ring finger protein 111)
- ALDH3B2 (aldehyde dehydrogenase 3 family member B2)
- ZCCHC2 (zinc finger CCHC-type containing 2)
- CDC25A (cell division cycle 25A)
- DUSP4 (dual specificity phosphatase 4)
- CEBPA (CCAAT enhancer binding protein alpha)
- IGHD (immunoglobulin heavy constant delta)
- YTHDF1 (YTH N6-methyladenosine RNA binding protein F1)
- CYP1B1 (cytochrome P450 family 1 subfamily B member 1)
- AKR1C3 (aldo-keto reductase family 1 member C3)
- ASXL2 (ASXL transcriptional regulator 2)
- UPF2 (UPF2 regulator of nonsense mediated mRNA decay)
- CEP350 (centrosomal protein 350)
- CLU (clusterin)
- CDCA4 (cell division cycle associated 4)
- NCK1 (NCK adaptor protein 1)
- PLCB1 (phospholipase C beta 1)
- USP6NL (USP6 N-terminal like)
- CADM1 (cell adhesion molecule 1)
- SESN1 (sestrin 1)
- ZFP36L2 (ZFP36 like 2 zinc finger CCCH-type)
- TLK2 (tousled like kinase 2)
- AUTS2 (activator of transcription and developmental regulator AUTS2)
- PIK3R1 (phosphoinositide-3-kinase regulatory subunit 1)
- DNMBP (dynamin binding protein)
- PPM1D (protein phosphatase, Mg2+/Mn2+ dependent 1D)
- SCAF8 (SR-related CTD associated factor 8)
- ZNF43 (zinc finger protein 43)
- PCP4 (Purkinje cell protein 4)
- CELSR2 (cadherin EGF LAG seven-pass G-type receptor 2)
- CNOT4 (CCR4-NOT transcription complex subunit 4)
- DYRK1A (dual specificity tyrosine phosphorylation regulated kinase 1A)
- FBXL12 (F-box and leucine rich repeat protein 12)
- ARID4B (AT-rich interaction domain 4B)
- FEM1B (fem-1 homolog B)
- POGK (pogo transposable element derived with KRAB domain)
- INSIG1 (insulin induced gene 1)
- RREB1 (ras responsive element binding protein 1)
- TNFRSF1A (TNF receptor superfamily member 1A)
- APOD (apolipoprotein D)
- NEDD9 (neural precursor cell expressed, developmentally down-regulated 9)
- TFAP2A (transcription factor AP-2 alpha)
- LPIN1 (lipin 1)
- ATP9A (ATPase phospholipid transporting 9A)
- ZNF430 (zinc finger protein 430)
- IGLV2-23 (immunoglobulin lambda variable 2-23)
- NRCAM (neuronal cell adhesion molecule)
- TRIM29 (tripartite motif containing 29)
- ADNP (activity dependent neuroprotector homeobox)
- AKR1C2 (aldo-keto reductase family 1 member C2)
- PANK3 (pantothenate kinase 3)
- ZNF217 (zinc finger protein 217)
- CSRNP2 (cysteine and serine rich nuclear protein 2)
- TFAP2C (transcription factor AP-2 gamma)
- KCNK1 (potassium two pore domain channel subfamily K member 1)
- JADE2 (jade family PHD finger 2)
- ZNF443 (zinc finger protein 443)
- SMAD1 (SMAD family member 1)
- MED13 (mediator complex subunit 13)
- KMT5B (lysine methyltransferase 5B)
- SWAP70 (switching B cell complex subunit SWAP70)
- ARHGAP12 (Rho GTPase activating protein 12)
- NRIP1 (nuclear receptor interacting protein 1)
- PHIP (PHIP subunit of CUL4-Ring ligase complex)
- DICER1 (dicer 1, ribonuclease III)
- PER2 (period circadian regulator 2)
- SUV39H1 (SUV39H1 histone lysine methyltransferase)
- AVL9 (AVL9 cell migration associated)
- ICE1 (interactor of little elongation complex ELL subunit 1)
- BCL2 (BCL2 apoptosis regulator)
- ZBED5 (zinc finger BED-type containing 5)
- GABPB1 (GA binding protein transcription factor subunit beta 1)
- KYNU (kynureninase)
- ZNF93 (zinc finger protein 93)
- SOX9 (SRY-box transcription factor 9)
- FOXO3 (forkhead box O3)
- TACC2 (transforming acidic coiled-coil containing protein 2)
- SETD5 (SET domain containing 5)
